Organism: Homo sapiens
Source: Enrichr library LINCS L1000 Chem Pert
Set type: genes differentially expressed after treatment with a drug or compound
Resource: https://clue.io/

Up-regulated or higher (50):
- IMPG1 (interphotoreceptor matrix proteoglycan 1)
- DDX27 (DEAD-box helicase 27)
- PLPBP (pyridoxal phosphate binding protein)
- CTSS (cathepsin S)
- IPO7 (importin 7)
- POGLUT2 (protein O-glucosyltransferase 2)
- SFRP1 (secreted frizzled related protein 1)
- SNX11 (sorting nexin 11)
- NPRL3 (NPR3 like, GATOR1 complex subunit)
- ATP6V0A1 (ATPase H+ transporting V0 subunit a1)
- CMAS (cytidine monophosphate N-acetylneuraminic acid synthetase)
- CEP76 (centrosomal protein 76)
- MPZL1 (myelin protein zero like 1)
- PRSS3 (serine protease 3)
- GMFB (glia maturation factor beta)
- KRT4 (keratin 4)
- CDC42EP1 (CDC42 effector protein 1)
- CTSZ (cathepsin Z)
- SPICE1 (spindle and centriole associated protein 1)
- TMEM131L (transmembrane 131 like)
- PCBD1 (pterin-4 alpha-carbinolamine dehydratase 1)
- NOTCH2 (notch receptor 2)
- KAZN (kazrin, periplakin interacting protein)
- DSN1 (DSN1 component of MIS12 kinetochore complex)
- DNMT1 (DNA methyltransferase 1)
- ECPAS (Ecm29 proteasome adaptor and scaffold)
- TAF7L (TATA-box binding protein associated factor 7 like)
- SYNRG (synergin gamma)
- NR3C1 (nuclear receptor subfamily 3 group C member 1)
- KCNJ13 (potassium inwardly rectifying channel subfamily J member 13)
- ANK1 (ankyrin 1)
- IGHMBP2 (immunoglobulin mu DNA binding protein 2)
- FOXC2 (forkhead box C2)
- KIAA0319L (KIAA0319 like)
- NPM1 (nucleophosmin 1)
- MOG (myelin oligodendrocyte glycoprotein)
- STAMBP (STAM binding protein)
- KCNJ5 (potassium inwardly rectifying channel subfamily J member 5)
- MPP3 (MAGUK p55 scaffold protein 3)
- P2RY13 (purinergic receptor P2Y13)
- SHTN1 (shootin 1)
- RNF167 (ring finger protein 167)
- NRXN2 (neurexin 2)
- TXNRD1 (thioredoxin reductase 1)
- EPHA3 (EPH receptor A3)
- CLTB (clathrin light chain B)
- CLCNKB (chloride voltage-gated channel Kb)
- RELB (RELB proto-oncogene, NF-kB subunit)
- NUDT9 (nudix hydrolase 9)
- IPPK (inositol-pentakisphosphate 2-kinase)

Down-regulated or lower (54):
- ABCG1 (ATP binding cassette subfamily G member 1)
- AFF1 (ALF transcription elongation factor 1)
- ALMS1 (ALMS1 centrosome and basal body associated protein)
- AP1M2 (adaptor related protein complex 1 subunit mu 2)
- APBA1 (amyloid beta precursor protein binding family A member 1)
- ARFIP1 (ARF interacting protein 1)
- ARHGAP25 (Rho GTPase activating protein 25)
- ARL4C (ARF like GTPase 4C)
- ATF4 (activating transcription factor 4)
- ATXN1 (ataxin 1)
- BABAM2 (BRISC and BRCA1 A complex member 2)
- BCLAF1 (BCL2 associated transcription factor 1)
- BMP10 (bone morphogenetic protein 10)
- BTN3A3 (butyrophilin subfamily 3 member A3)
- C1orf35 (chromosome 1 open reading frame 35)
- CALCB (calcitonin related polypeptide beta)
- CASP10 (caspase 10)
- CCHCR1 (coiled-coil alpha-helical rod protein 1)
- CDH2 (cadherin 2)
- CDK5RAP3 (CDK5 regulatory subunit associated protein 3)
- CES2 (carboxylesterase 2)
- CHRNA3 (cholinergic receptor nicotinic alpha 3 subunit)
- CLEC11A (C-type lectin domain containing 11A)
- CNOT3 (CCR4-NOT transcription complex subunit 3)
- CPS1-IT1 (CPS1 intronic transcript 1)
- CYP51A1 (cytochrome P450 family 51 subfamily A member 1)
- DAXX (death domain associated protein)
- DMWD (DM1 locus, WD repeat containing)
- DOCK6 (dedicator of cytokinesis 6)
- EGR4 (early growth response 4)
- EHBP1 (EH domain binding protein 1)
- EPOR (erythropoietin receptor)
- EPS8L2 (EPS8 signaling adaptor L2)
- GAR1 (GAR1 ribonucleoprotein)
- GINS1 (GINS complex subunit 1)
- GPX1 (glutathione peroxidase 1)
- HFE (homeostatic iron regulator)
- HLF (HLF transcription factor, PAR bZIP family member)
- ITGA8 (integrin subunit alpha 8)
- LDB3 (LIM domain binding 3)
- LST1 (leukocyte specific transcript 1)
- MAP2K3 (mitogen-activated protein kinase kinase 3)
- NALF2 (NALCN channel auxiliary factor 2)
- NIBAN1 (niban apoptosis regulator 1)
- NOP14-AS1 (NOP14 antisense RNA 1)
- NXT1 (nuclear transport factor 2 like export factor 1)
- PLXNA1 (plexin A1)
- PTPRJ (protein tyrosine phosphatase receptor type J)
- REX1BD (required for excision 1-B domain containing)
- SLC14A2 (solute carrier family 14 member 2)
- TMEM109 (transmembrane protein 109)
- VPS28 (VPS28 subunit of ESCRT-I)
- YJU2 (YJU2 splicing factor homolog)
- ZNF287 (zinc finger protein 287)

Gene set: CPC005 A549 24H-leucine enkephalin-10.0
